Organism: Homo sapiens
Source: ChEA3 benchmark signatures
Content: genes that go down after a single transcription factor is knocked out, knocked down or overexpressed (GEO study)

Genes (189):
ACTG1, AHCY, AHNAK, AIF1L, AKT1, ALDOA, AP1M2, ARF1, ARPC1A, ARPC1B, ASS1, ATP5MC2, BCAS3, BNIP3, BRI3BP, BSG, CALM3, CAPN1, CASP14, CBX5, CBX6, CHD3, CLSTN2, COL18A1, COL4A5,
COX4I1, COX6C, CRABP2, CRIP2, CS, DHRS2, EEF1A1, EEF1A2, EEF1B2, EEF1D, EEF1G, EEF2, EEIG2, EIF3C, EIF3E, EIF4B, ENO1, ERGIC1, FAM168B, FKBP8, FLNA, FTL, GAA, GANAB, GAPDH,
GNB2, GPAA1, HACL2, HDLBP, HNRNPA1, HNRNPUL1, HSPA1A, IDH2, ITGB4, KIF20A, KRT19, KRT8, LAMA5, LAMC1, LDHA, LLGL2, MAGED2, MAVS, MLEC, MT-CO3, MTCL2, MYBL2, MYL6, NAP1L1, NIBAN2,
NME2, NOP53, NOTCH3, NUCKS1, PABPC1, PEBP1, PFKL, PFN1, PGAM4, PGK1, PIEZO1, PKM, PLEC, PPDPF, PPP1CA, PRDX2, PRDX5, PRKDC, PRMT1, PRR11, PTMA, PTPN11, PTPRF, PXDN, QSOX1,
RAB1B, RAB3D, RACK1, RHOC, RPL10A, RPL11, RPL12, RPL13A, RPL14, RPL15, RPL17, RPL18, RPL18A, RPL19, RPL21, RPL22, RPL23, RPL23AP42, RPL26, RPL27, RPL27A, RPL29, RPL3, RPL30, RPL31,
RPL32, RPL35, RPL36AL, RPL37, RPL37A, RPL4, RPL41, RPL5, RPL6, RPL7, RPL7A, RPL8, RPL9P8, RPLP0, RPLP1, RPS10, RPS11, RPS14, RPS15, RPS15A, RPS16, RPS17, RPS18, RPS19, RPS2,
RPS20, RPS21, RPS23, RPS24, RPS25, RPS27A, RPS28, RPS3, RPS3A, RPS4X, RPS5, RPS6, RPS7, RPS8, RPSA, S100A9, SCRIB, SEMA4C, SLC22A5, SLC25A5, SLC25A6, SLC7A2, SMARCA4, SULF2, SYNGR2,
TAGLN2, TFRC, TMBIM6, TMEM64, TOP2A, TPI1, TPT1, TRIM28, TTC3, TUBA1B, TUBB3, TUFM, USP22, YBX1

Experiment: IRX6 SIRNA MCF7 HUMAN GSE79586 RNASEQ DOWN
